Organism: Homo sapiens
Source: Enrichr library LINCS L1000 Chem Pert Consensus Sigs
Set type: genes differentially expressed after treatment with a drug or compound
Resource: https://maayanlab.cloud/sigcom-lincs/#/Download

Up-regulated or higher (247):
ISOC1, MYCN, PPDPF, HSPA6, CSTA, SYNGR2, GNAQ, ADD3, CD27, PRPF4, COXFA4L2, LGALS3BP, SELL, CCNB1, PRMT1, ANO1, NUP85, MELK, RGS5, RASA1, NDRG2, SNTB1, PFKL, TRIM28, CAPNS1,
RRM2, FCN1, EPHX1, SELENOT, HEY1, ANGPT1, AEBP1, VCAN, FPGS, ENC1, HMMR, IL32, SRPRA, CDC42, DGKZ, LHPP, MPO, MT3, MTA1, NR2F1, CST3, DHFR, ECHDC2, COL9A3, STAR,
CBFB, ASCL1, LYN, HOXB6, KRT18, TMPO, FOXG1, ADGRE1, MYH10, BSG, ARHGDIA, CYB5A, KIF20A, CRIP1, ARF3, GSTA1, MAGEA6, GANAB, LGALS2, BTBD2, SCGB2A1, XYLT1, DHRS2, HLA-DQA1, MTUS1,
AURKB, GNA15, MID1IP1, LGALS9, RFTN1, ALDH1A1, WFDC2, GSTP1, USF2, CLEC11A, HOXB7, NKX2-1, ARHGDIB, TARBP1, TMEM176A, FAM107A, NQO1, FOXL2, UCHL1, MINK1, RAD23B, IL27RA, ERBB2, POLG2, IKZF1,
TBX3, APBB2, PMP2, RRS1, KAT6B, PLCB4, NETO2, S100B, UBE2E3, PPARG, PEG3, FABP7, VAPA, MYB, SGK1, TOP2A, RASSF4, TNFSF4, THBS2, C7, CTSH, HHEX, LIMCH1, FRY, STK10,
BEX4, GPSM3, TPI1, EIF5A, SPEN, LMNB1, CLDN10, FZD7, SRRM1, CD22, PDE8B, EIF2S2, PIH1D1, ANGPTL4, DNM1L, FOXC1, COL5A2, IKBKE, NDFIP1, CD164, TRMT5, ZSCAN18, COL10A1, MMP11, HMGN2,
TYMS, SFRP4, BGN, PLS3, TMEM204, TBC1D4, TCF21, MRPS27, PLPP2, TMEM94, PHLDA1, MARCKSL1, ART3, GALNT7, IGFBP4, FBLN5, BRD8, GADD45B, TMT1A, ELOVL2, TYRO3, GPI, LIPG, PPFIBP2, ASPN,
CTAG2, WASHC4, NME4, SMC2, TMEM131L, NSDHL, WDTC1, ADM, POSTN, TMEM176B, GOLGA8A, C1QA, ID2, ENG, TUBB4B, SORL1, PDGFD, CTSC, SPATS2L, IGHMBP2, AQP5, SSBP2, SOBP, DTX4, CDH19,
UQCRFS1, MAGEA4, GOLT1B, HPRT1, SLC15A2, ARID1A, HOXB5, TFRC, FLOT2, FDXR, ANP32E, TJP2, MFGE8, SPINT2, FKBP1A, FMO2, SNX11, HSPA8, PTTG1, FGF1, PLEKHJ1, NRGN, PDIA6, NUSAP1, ITM2C,
ZNF207, PRKAR2B, TCF4, KRT19, SFRP1, CFP, MAGEA3, IRS2, TSPYL5, RNF130, CAVIN2, TAGLN, PLOD1, ARL6IP1, IGFBP2, IARS2, MAGEA12, PLK1, CD58, KCNJ16, CDH2, COLEC11

Down-regulated or lower (245):
ACKR3, ACTC1, ADAMTS1, ADIRF, ADO, AHNAK2, AKR1C1, AKR1C2, AKR1C3, ALOX5, ANGPTL2, ANPEP, AQP3, ARFGAP3, ARG2, ARHGAP29, ARHGEF12, ARID5B, ARL4A, ASS1, ATF3, ATP6V1D, AXL, BAG2, BCAT1,
BHLHE41, BNC2, BPHL, BTG3, C2CD5, CAMSAP2, CAP2, CAV1, CCDC86, CCL4, CFB, CHRDL1, CHST15, CLC, CLGN, CLIC1, CLIC5, CNPY3, COG5, COL14A1, COLEC12, CPE, CPS1, CSGALNACT1, CSGALNACT2,
CTH, CTTN, CXADR, CXCL1, CXCL13, CXCL3, CYP1B1, CYP3A5, DACH1, DBN1, DDAH2, DEFA6, DEFB1, DEGS1, DES, DIP2C, DLD, DLG5, DMBT1, DNAJB9, DNAJC12, DOK5, DUSP5, DYNC2H1, ELF3,
ELF4, ELK3, ENPP2, ERBB3, FERMT2, FGF13, FHL1, FKBP14, FLNC, FRZB, GALNT11, GBP2, GDF15, GEM, GJA1, GLUD2, GMPR, GNAI1, GNMT, GPM6B, GPNMB, GPX7, GRB10, GRB7, GREM2,
GSTM3, GUCY1A1, HEATR1, HSPB8, IFI27, IFIT1, IFRD1, IGFBP1, IL6R, IRS1, JCHAIN, JMJD1C, KDM5D, KIAA0232, KIAA0930, KIF3B, KLHDC10, KRT17, LAMA3, LIF, LPAR2, LYPD1, MAB21L2, MAF, MAGOH,
MAMLD1, MAPKAPK5, MEAF6, MET, MID1, MIOS, MLPH, MMP10, MMP3, MN1, MOCOS, MOSPD1, MT1M, MX1, MYRF, NAMPT, NAV2, NEDD4L, NELFE, NR3C1, NRBF2, NUPR1, NVL, NXN, OLFM4,
OLFML3, ORM1, OSBPL3, PBLD, PCK1, PDE4B, PDE4D, PDLIM3, PDZRN3, PENK, PER2, PER3, PERP, PGC, PID1, PLPPR1, PPL, PPP1R1A, PPP1R3C, PRKCI, PRR15L, PRUNE2, PSAT1, PTGDS, PTGES,
PTGS2, PTP4A1, PXN, RABGGTB, RAI2, RALGAPA1, RBPJ, RCAN1, RCAN2, REC8, REEP1, REG1A, REG3A, RND3, RNF5, RPS4Y1, RRAGC, S100A2, S100A9, SCUBE2, SELENBP1, SEMA3C, SERPINI1, SETBP1, SFN,
SIK1, SLC25A14, SLC26A3, SLC30A1, SLC38A1, SLC39A14, SLC7A1, SLC7A11, SLPI, SNAP25, SOWAHC, SOX9, SPINK1, SPON2, SRC, SST, ST6GAL1, STC2, STOM, STX3, SULT1C2, SV2C, TBC1D9, TFAP2A, TFPI2,
THBS3, TMEM45A, TMSB15A, TNC, TOB1, TPSAB1, TPSB2, TRAPPC3, TRIP6, TTC39A, TTR, TUBA4A, UROD, VEGFA, WIF1, ZFP36L2, ZIC1, ZKSCAN1, ZNF217, ZNF239

Gene list: Enoxacin
